Set: MTA3
Species: Homo sapiens
Database: Harmonizome dataset LINCS L1000 CMAP CRISPR Knockout Consensus Signatures
Description: metastasis associated 1 family, member 3.  (NCBI Entrez Gene Database, 57504)
Link: https://ncbi.nlm.nih.gov/gene/57504
Set type: gene perturbation
Association: gene-gene associations by differential expression of gene A following perturbation of gene B
Measurement: gene expression by L1000 assay

Increased expression (250):
SSBP2, KRT7, S100P, AMDHD2, SDC2, PSCA, MFAP5, POLDIP2, XIC, FABP4, CXCL12, TAGLN2, FBLN5, KRT18, CCN2, LCP1, KLF6, AKAP12, CA2, PALLD, GNAS, SERPINA5, CRABP2, HOXC6, FHL1,
POLR2D, ADH1B, LMCD1, MGLL, MYBL2, ATF3, CFH, CX3CL1, LAMA2, UBE2E3, TACSTD2, IGFBP2, TWF2, SLPI, MSLN, BEX4, TPM2, PLA2G2A, KLF9, MME, U2AF1, BST2, LAMB3, ADIRF, DHRS2,
DCN, TNNC1, IL1R1, CRYAB, TNIP1, TM4SF4, VAMP8, IFRD2, ALB, SERPING1, HSPB1, CLDN10, AURKB, SPON1, TFRC, RBMS1, DENND1B, HYAL1, MBOAT7, THBS2, MT1F, KRT19, VAMP5, RABAC1, ALDOA,
MGP, PTGIS, CLIC5, ZDHHC6, CRIP2, KRT23, ASS1, SULT1A1, PLK1, AEBP1, TMEM176B, LYPD1, FOXG1, SLC43A3, ID4, MYL9, GFUS, HOMER1, STK10, MNAT1, LIMCH1, AQP3, CRK, ACAA1, PDZD2,
DOK5, ECM2, CD40, TMEM47, TFF2, MAOB, BMP4, CPT1A, TNNI2, AZGP1, CHMP1B, TMT1A, EIF5A, CLTB, EPCAM, ATP6V0B, ITGBL1, ADD3, GUK1, RGCC, TSPAN13, CHRDL1, MOXD1, RUNX1, POLR2I,
BDH2, EGR2, TM4SF1, ZNF232, CXCL14, GABARAPL2, MT2A, TFDP1, CFAP20, CFI, SPATA2L, CLU, ISLR, CP, TMEM204, PIGP, ALDOB, SST, FLRT3, THBS4, MMP7, CSRP2, COX7A1, RUVBL1, ASPN,
PTTG1IP, PEG3, SOWAHC, HAMP, FPGS, PDLIM2, STAT3, GAS1, TSPAN8, FDX1, PSMA7, KRT8, GPX3, PEX2, FKBP5, POR, YIPF5, CYP4B1, SPARC, SLC9D1, TNS1, SPINK1, MAFF, TXNL4A, ANXA11,
TCTA, GMDS, EIF4EBP1, BID, JMJD6, TGIF2, NUDT9, SMC1A, MCL1, SOBP, EEF1A2, GATM, MEOX2, SLC12A7, CYP3A5, SPINT1, ACTN4, CD36, ANXA10, COMP, SPHK1, MUC5AC, ADA, COQ8A, SGCE,
KIF2C, H1-10, MAGEA12, FLNA, PLTP, GALNT6, MAPKAPK2, BGN, CBFB, MAGEA3, KLF2, HAPLN1, FOXC1, PRNP, WDR7, IDH2, GPC3, FIS1, MMP19, DSP, TNNT1, PSMD9, C1RL, LUM, C1R,
XPO7, G0S2, ODAM, WNT5A, PLK3, EPS8L1, RNF130, IL1R2, HSPB7, ARID4A, DALRD3, C7, CDIPT, RFC2, CYB5R2, SERPINB5, SNRPB, GNAI2, EIF5, ALDH3B2, LRRFIP1, MT1M, OBSL1, MGMT, GABRP

Decreased expression (249):
RPS4Y1, KDM5D, EIF1AY, TPSAB1, TMEM158, ATP6V1D, TIMM22, NAV3, CPA3, ATP8A1, VSNL1, CD320, ABCC4, TNC, PMEL, CD9, DCT, PTPRD, PARM1, CNN3, CA12, GJA1, SPRED2, VEGFA, KAT2B,
BASP1, DDX3Y, TFF3, ELOVL5, NPY, CST7, SYNGR3, NPC2, HMGB2, LGR5, KCNJ2, TLK2, MS4A1, LBH, UXT, TYR, TSPAN7, EPHB2, SERPINE2, LGALS3, CXCL13, IPO13, GRIA2, DKFZP586I1420, DDAH1,
SATB2, GSAP, CHAC1, MMP1, HS2ST1, NEO1, PRUNE2, LDOC1, PTK2B, CDHR1, TBC1D9B, HLA-F-AS1, CDH17, MLPH, RGS4, NOX1, SPOCK1, TRIB2, UBB, LSM5, SERPINB2, TULP4, ADAM9, CNTNAP2, CTSG,
GLB1L2, CDKN1B, NETO2, MMP9, MAOA, APOD, ATP8B4, ACSM3, MYB, APBA2, ATP10B, CDCA4, H2BC5, DEGS1, NAV2, CD38, AMACR, INSL3, ADCY1, PIGR, OVGP1, SNAP25, CTH, COL4A5, RNF19B,
DNMBP, HNRNPH1, CLGN, CYTH1, SFTPA2, HDC, TRA2A, ALOX15B, SLC35A3, EMP3, USP9Y, CEACAM8, ARG1, SCN3A, MAP7, CKS2, CCND2, NOTCH2NLA, PIP5K1B, PRTN3, SCGB1D2, RAB6B, PRAME, RPS17, MMP12,
BAMBI, NRXN3, HDDC2, IGFBP5, CDC42EP3, COCH, PFKM, SLCO4C1, APOC1, HMGB3, RACGAP1, NUSAP1, SH3BGRL, COL15A1, AKR1B1, RTN3, ARHGAP22, ALDH1A2, PYGL, ACTR3, GALNT10, MAF, XCL1, TTTY15, STMN4,
PDE4D, IKBKE, NAMPT, MMP8, CD48, CDC20, NOP53, ATP8B1, RRN3, SMS, CYP51A1, TMEM87A, PRG2, S100A9, PLA2G7, NPM3, CLCA1, TRIM37, DDX6, NEFH, SLC16A1, KAT7, PLEKHB2, DEFA4, PRC1,
NPTX1, RNGTT, SLCO1B3, HBS1L, ARF6, MYBL1, SLC25A13, MET, SLC7A5, GALC, ATXN10, CENPU, NEFM, SV2B, LUC7L3, RPL5, LRP8, KCNMA1, CPSF4, RDH11, AZF1, JCHAIN, PLCB4, CREB3L2, LCN2,
SNX10, PLOD2, BTK, CD8A, USP32P2, NTS, GABBR1, OPN3, HAVCR1, ENO2, SMG7, CHKB, RBFOX2, GNG10, RAPGEF2, RGS17, DGKD, RND3, SLC26A3, SGMS1, ALOX5AP, TENT5C, CD19, SFN, EFR3A,
ADARB1, NECAP1, HLA-DOB, CREBBP, PPP4R3A, CNPY3, MINDY3, TOPORS, NIPSNAP2, SFTPB, CLEC5A, UTP18, COPS7A, IFI6, ZFP36L1, CD177, PRDX4, SLC17A4, BCHE, LRP4, CHRNA3, TSPAN12, HDAC4, CASC3
